Organism: Homo sapiens
Source: Harmonizome dataset NIBR DRUG-seq U2OS MoA Box Gene Expression Profiles
Set type: drug perturbation
Association: gene-drug perturbation associations by differential expression of gene following drug perturbation
Measurement: gene expression by RNA-seq

Increased expression (8):
ARF6 TIMP1 PDLIM4 MFAP2 APEX1 KRT17 PMEPA1 LGALS3BP

Decreased expression (36):
- RPS12 (ribosomal protein S12)
- LETMD1 (LETM1 domain containing 1)
- EIF3I (eukaryotic translation initiation factor 3 subunit I)
- RPL27A (ribosomal protein L27a)
- ATP5F1E (ATP synthase F1 subunit epsilon)
- RPS27A (ribosomal protein S27a)
- STAT2 (signal transducer and activator of transcription 2)
- COPS9 (COP9 signalosome subunit 9)
- MTHFD1L (methylenetetrahydrofolate dehydrogenase (NADP+ dependent) 1 like)
- PRKDC (protein kinase, DNA-activated, catalytic subunit)
- RAP2B (RAP2B, member of RAS oncogene family)
- RPL23A (ribosomal protein L23a)
- ERN1 (endoplasmic reticulum to nucleus signaling 1)
- RPS3A (ribosomal protein S3A)
- NCBP2 (nuclear cap binding protein subunit 2)
- UBE2V2 (ubiquitin conjugating enzyme E2 V2)
- RAB5IF (RAB5 interacting factor)
- TXN2 (thioredoxin 2)
- DNAJA1 (DnaJ heat shock protein family (Hsp40) member A1)
- RPL9 (ribosomal protein L9)
- CCNL1 (cyclin L1)
- RPS17 (ribosomal protein S17)
- CSE1L (chromosome segregation 1 like)
- TOMM5 (translocase of outer mitochondrial membrane 5)
- RPS13 (ribosomal protein S13)
- RPS20 (ribosomal protein S20)
- ATP6V1G1 (ATPase H+ transporting V1 subunit G1)
- CENPK (centromere protein K)
- BEST1 (bestrophin 1)
- RPS4X (ribosomal protein S4 X-linked)
- CBX3 (chromobox 3)
- RSL24D1 (ribosomal L24 domain containing 1)
- UQCRQ (ubiquinol-cytochrome c reductase complex III subunit VII)
- INTS9 (integrator complex subunit 9)
- BNIP3L (BCL2 interacting protein 3 like)
- PGK1 (phosphoglycerate kinase 1)

Gene list: AE-21-GE72_0.1uM
Dose=0.1uM, Ozagrel, Thromboxane Synthase Inhibitors targeting TBXAS1 (Novartis, 5282440)
Link: https://pubchem.ncbi.nlm.nih.gov/compound/5282440
